# BRD-K56283394

Organism: Homo sapiens
Source: Harmonizome dataset LINCS L1000 CMAP Chemical Perturbation Consensus Signatures
Set type: small molecule perturbation
Association: gene-small molecule associations by differential expression of gene following small molecule perturbation
Measurement: gene expression by L1000 assay

Increased expression (235):
PDP1, RMDN1, EBAG9, C1D, BTBD1, LYPLA1, ETFA, LIG4, RCN2, MIR124-1HG, TMEM106B, SMAD5, POLR2K, DPM1, HNF4A, SPIN1, NPY, CYRIB, PTS, PSMG1, RPS7, ELAC1, CDKN3, PDLIM3, GMNN,
MRPL13, HSPA14, MYL12B, SLIRP, SMIM8, SNRPG, NTM, NTAQ1, DSG2, THOC7, TMOD1, CSNK1G3, RBM7, RNF19A, TMEM126B, NRAS, RPL26L1, BCAS2, CHMP1B, SNRPB2, MCTS1, ARPC5, KLF5, EMC8, CALD1,
SELENOF, MSR1, SLC25A32, UCHL3, ZNF277, SDC2, MTMR6, PRMT3, HPRT1, CCNC, TFB2M, SUGCT, PRELID3B, RPA3, NMD3, AKAP4, TFAM, VAPA, SEC23A, ELOC, TPRKB, CRIPT, C3AR1, ABI1, GNAI3,
ZC2HC1A, NDUFB5, CYB5R4, CORT, ENY2, SPTSSA, SC5D, LRRC40, TMX1, HIGD1A, SMAD4, ACP1, PBK, ASPN, ACTR10, PPARA, IPO5, PALLD, NR1D2, EEF1E1, ATP7A, PIK3R1, DSTN, HIKESHI, MAP1LC3C,
MED28, DCK, UBL3, COMMD8, TIMM8B, CNIH1, PSMA6, LAMTOR3, UBE2E1, LSM3, H2AZ2, NEK7, OR10H1, LYRM2, RB1, EIF3M, MAGEH1, AP3S1, ACTR2, RNF141, UBE2N, RIOX2, RCHY1, RPS27L, OLR1,
CGRRF1, MYNN, EVI2A, SPIDR, TREM1, ADK, ARL1, SDHD, TSPAN6, RNF139, PARD6A, MYT1L, LAMTOR5, SASH3, VSIG4, HSBP1, TXNL1, FABP4, TMEM135, DMAC2L, LAPTM5, RNF138, ERH, MYL12A, MAIP1,
PFDN4, KCNIP2, PHF7, IRS1, MSI1, TMEM14B, LSM6, MAD2L1, ITPA, SDHAF3, SCN2A, RIDA, BBOF1, RPL39L, GMFB, SUB1, SNRNP27, APOC2, PRRX1, CACNB4, RIOK3, RAP1A, PSMA5, THAP1, AP1S1,
TMEM267, FKBP3, MRPS28, ECHDC1, ADGRF1, DSCC1, RSL24D1, CCDC90B, CDH22, GGH, XYLB, CRYGD, ATP5PB, RRAGD, NDUFB3, COX7B, FDX1, HTR1E, PAIP1, ADSS2, RAB1A, GLRX3, RDX, PFN2, AZI2,
SGCE, MAPK6, NUBPL, SRP9, CCNH, SIGLEC8, ACTA2, GALNT1, ATG12, ATP5F1C, NUDT6, LYRM1, ADAM9, RNF170, MRPL39, THUMPD2, SLC2A5, RAB2A, PDSS1, GLP1R, CEPT1, GPD1L, MAPKAPK5, NDUFS1, SLC50A1,
TTC33, ZNF124, MYBPC3, MLLT10, RAP2A, SPP1, PSMC6, UBE2B, PDCD10, LRRN3

Decreased expression (219):
RBM6, DDX23, HNRNPA1, TMBIM6, UBR4, TMEM39B, LHCGR, TAPBP, CLSTN1, SNRPA, GON4L, BMS1, SMG9, ZNF480, PPIL2, DHX16, MDC1, SPTBN5, SRRT, RPL13P5, ACADVL, ABCF1, SH2B1, CYP2B6, RABEP2,
TJAP1, ZBTB17, EZH1, SIGLEC6, TIMELESS, DCAF1, VPS39, SNRNP200, PLEKHA8P1, NRDE2, LIN28A, UBE2L3, L1TD1, VENTXP1, PTBP1, MED15, TNPO3, SEC16A, BTNL2, MCM3AP, BTG2-DT, IGFBP6, ZNF609, WARS1, TRIM68,
RBM10, ENTREP3, DHX8, ZRSR2, DDX17, ZC3HAV1, GAK, EPHX3, B3GALT5, SETD4, FANCG, ESYT1, NONO, LAMB2, IGF2R, SLTM, EXOSC10, PAFAH2, TTC21B, DHX30, TPP1, CHST10, NUCB1, HARS2, SNX29,
TBX3, NANOG, SMAD5-AS1, CNOT1, SFSWAP, CHERP, TNP2, MAST4, LONP1, PIAS4, CABP5, FBXL7, SPG7, ACTR1A, HLA-C, CTCF, SPECC1L, MOGS, SCN11A, GOLGA1, EPRS1, PLXND1, DPPA4, ADAR, MIER2,
KLHL22, SPO11, FTSJ3, TPPP3, RBM28, TCN2, LUZP4, CRABP2, ICMT, CAPN6, B3GALT4, KLHL18, FARP2, SOX13, ITGB1BP2, PGAP3, AATF, XCR1, VCP, DGCR8, UNC13B, ERCC3, CEP164, BCL2L13, WAPL,
TRAF2, PRPF8, MC5R, DYNC1H1, COL6A2, NUP214, SUOX, PTOV1, SLC47A1, REPS2, MARS1, BTRC, RBM5, SMPDL3B, TMEM109, ZNF750, MTOR, MCHR1, UNC93A, NFX1, LTBP4, NPBWR2, SNRNP70, PDE12, FAM193A,
WDR6, CHD1L, GOLGA3, PPEF2, ZNF638, ACO2, FZD10, HNRNPU, SON, PI4KA, PCSK7, CHAF1A, XKR8, SERPINB6, ARHGAP25, NOP53, PHF10, LAX1, POU2F1, PRODH, FLOT2, GYS2, BAG6, CIT, FOXM1,
PI4KB, MPZ, NCOR1, ARMH3, ABL1, HNRNPM, NSUN5, ARAF, MICAL1, CHMP7, ZAP70, NXF1, DCTN5, APP, NAA60, ECHDC2, ZNF682, AACS, RUSC1, ERCC5, SART1, ADAMTS9, JADE1, BAZ1B, EHMT2,
ZNF674, AHNAK, PYHIN1, CBX5, CAPNS1, DHTKD1, RAB9BP1, SUGP1, MAGEC3, FSCN1, FRK, GCM2, RHOT2, ZNF8, CTC1, SEMA4D, ZNF83, RHBDF1, PLXNA1
